Gene set: CPC020 A375 6H-BRD-K60895275-10.0
Species: Homo sapiens
Database: Enrichr library LINCS L1000 Chem Pert
Set type: genes differentially expressed after treatment with a drug or compound
Resource: https://clue.io/

Up-regulated or higher (93):
AASS, ABCD3, ACTB, ADH5, ALDH18A1, ALG12, ANGEL2, ANKRD36BP2, APOE, ARHGAP33, ARHGAP35, ARL4C, ASRGL1, BBX, BCKDK, BCL10, BCLAF1, BSPRY, C11orf71, C1QA, C6orf47, CBLL1, CCDC59, CCKBR, CCND2,
CD68, CHD8, CNOT3, CNOT8, COIL, CTBP2, CTDP1, DICER1, DTL, EN1, EPS8L1, ESR1, ETF1, FOXC2, GAPDH, GLP2R, GYS1, HSP90B1, HSPH1, IGHM, IL17RC, ITGA2B, ITPR1, JPT2, KCNMA1,
KLHL21, LAP3, LIMCH1, LOC220594, MAP2K2, MEIS3P1, MLN, MT1G, MTMR7, NABP1, NBR1, NCR3, NPEPL1, NR0B1, NR0B2, NREP, ODR4, P4HA2, PHGDH, PKLR, PRCP, PTK2B, PTMA, REEP4, REEP5,
REG1CP, RHOV, RPA1, SIRT3, SMNDC1, SMYD3, SUV39H1, TCP10L3, TGFB2, TLCD3A, TMEM97, UBQLN2, UTP14A, WASHC3, WNT7A, WSB2, ZC3H7B, ZNF329

Down-regulated or lower (42):
CALR, SGCB, RAC2, LRRC14, CD8A, OXA1L, JADE2, LPGAT1, FOXG1, EHMT1, SH3BP5, ERAP1, GOSR1, PNMA2, PAPPA2, ZNF83, BHLHE40, RUVBL1, BLTP1, ASAP2, ZNF821, ARHGAP28, CCL19, CD86, PTPRK,
NTRK2, BAMBI, RECK, ATRX, CREB1, DNAH17, EHBP1, CCL5, ATP6V1C1, MTERF3, AMACR, PUM2, ARPC2, MAPKAPK2, TMCO1, GINS2, NUS1P3
